BRD-K88510285_B675700.cdx_MDST8_6.0_h_0.04_um
Homo sapiens, Harmonizome dataset LINCS L1000 CMAP Signatures of Differentially Expressed Genes for Small Molecules

Set type: small molecule perturbation
Association: gene-small molecule associations by differential expression of gene following small molecule perturbation
Measurement: gene expression by L1000 assay

Increased expression (88):
- 1060P11.3
- ACBD3 (acyl-CoA binding domain containing 3)
- ALDH5A1 (aldehyde dehydrogenase 5 family member A1)
- ASNS (asparagine synthetase (glutamine-hydrolyzing))
- ASS1 (argininosuccinate synthase 1)
- ATF3 (activating transcription factor 3)
- ATF4 (activating transcription factor 4)
- ATP2C1 (ATPase secretory pathway Ca2+ transporting 1)
- AZIN1 (antizyme inhibitor 1)
- BAG3 (BAG cochaperone 3)
- C1QA (complement C1q A chain)
- CA2 (carbonic anhydrase 2)
- CD55 (CD55 molecule (Cromer blood group))
- CEBPG (CCAAT enhancer binding protein gamma)
- CHAC1 (ChaC glutathione specific gamma-glutamylcyclotransferase 1)
- CHI3L1 (chitinase 3 like 1)
- CHORDC1 (cysteine and histidine rich domain containing 1)
- COL5A2 (collagen type V alpha 2 chain)
- CSRP2 (cysteine and glycine rich protein 2)
- CXCL10 (C-X-C motif chemokine ligand 10)
- CXCL9 (C-X-C motif chemokine ligand 9)
- DDIT3 (DNA damage inducible transcript 3)
- DDIT4 (DNA damage inducible transcript 4)
- DNAJB1 (DnaJ heat shock protein family (Hsp40) member B1)
- DNAJB2 (DnaJ heat shock protein family (Hsp40) member B2)
- DNAJB4 (DnaJ heat shock protein family (Hsp40) member B4)
- DNMT3A (DNA methyltransferase 3 alpha)
- DPP4 (dipeptidyl peptidase 4)
- DSP (desmoplakin)
- FNBP1L (formin binding protein 1 like)
- FTH1 (ferritin heavy chain 1)
- GAB2 (GRB2 associated binding protein 2)
- GABBR2 (gamma-aminobutyric acid type B receptor subunit 2)
- GADD45A (growth arrest and DNA damage inducible alpha)
- HAPLN1 (hyaluronan and proteoglycan link protein 1)
- HERPUD1 (homocysteine inducible ER protein with ubiquitin like domain 1)
- HLA-DQA1 (major histocompatibility complex, class II, DQ alpha 1)
- HLA-DQB1 (major histocompatibility complex, class II, DQ beta 1)
- HMOX1 (heme oxygenase 1)
- HSP90AB1 (heat shock protein 90 alpha family class B member 1)
- HSPA1A (heat shock protein family A (Hsp70) member 1A)
- HSPA5 (heat shock protein family A (Hsp70) member 5)
- HSPA6 (heat shock protein family A (Hsp70) member 6)
- HSPD1 (heat shock protein family D (Hsp60) member 1)
- HSPH1 (heat shock protein family H (Hsp110) member 1)
- IDO1 (indoleamine 2,3-dioxygenase 1)
- IFRD1 (interferon related developmental regulator 1)
- IRAG2 (inositol 1,4,5-triphosphate receptor associated 2)
- KRT81 (keratin 81)
- MARCHF6 (membrane associated ring-CH-type finger 6)
- MEIS2 (Meis homeobox 2)
- MICAL2 (microtubule associated monooxygenase, calponin and LIM domain containing 2)
- MTHFD2 (methylenetetrahydrofolate dehydrogenase (NADP+ dependent) 2, methenyltetrahydrofolate cyclohydrolase)
- MTUS1 (microtubule associated scaffold protein 1)
- MUC16 (mucin 16, cell surface associated)
- NIBAN1 (niban apoptosis regulator 1)
- OGT (O-linked N-acetylglucosamine (GlcNAc) transferase)
- PMAIP1 (phorbol-12-myristate-13-acetate-induced protein 1)
- PPP1R13B (protein phosphatase 1 regulatory subunit 13B)
- PPP1R3C (protein phosphatase 1 regulatory subunit 3C)
- PSAT1 (phosphoserine aminotransferase 1)
- PTN (pleiotrophin)
- RASGRP1 (RAS guanyl releasing protein 1)
- RCBTB2 (RCC1 and BTB domain containing protein 2)
- RGS2 (regulator of G protein signaling 2)
- SCGB1D2 (secretoglobin family 1D member 2)
- SCGB2A1 (secretoglobin family 2A member 1)
- SERPINH1 (serpin family H member 1)
- SLC1A3 (solute carrier family 1 member 3)
- SLC3A2 (solute carrier family 3 member 2)
- SLC7A11 (solute carrier family 7 member 11)
- SLC7A5 (solute carrier family 7 member 5)
- SNX11 (sorting nexin 11)
- SNX7 (sorting nexin 7)
- SST (somatostatin)
- TARS1 (threonyl-tRNA synthetase 1)
- TMSB15A (thymosin beta 15A)
- TNS1 (tensin 1)
- TP53BP2 (tumor protein p53 binding protein 2)
- TPBG (trophoblast glycoprotein)
- TPD52L1 (TPD52 like 1)
- TSC22D3 (TSC22 domain family member 3)
- VEGFA (vascular endothelial growth factor A)
- WARS1 (tryptophanyl-tRNA synthetase 1)
- XBP1 (X-box binding protein 1)
- ZBTB10 (zinc finger and BTB domain containing 10)
- ZBTB35 (zinc finger and BTB domain containing 35)
- ZNF423 (zinc finger protein 423)

Decreased expression (79):
- CHSY1 (chondroitin sulfate synthase 1)
- CXCL14 (C-X-C motif chemokine ligand 14)
- ABHD2 (abhydrolase domain containing 2, acylglycerol lipase)
- GALE (UDP-galactose-4-epimerase)
- MT1H (metallothionein 1H)
- PIP (prolactin induced protein)
- DALRD3 (DALR anticodon binding domain containing 3)
- IMPDH2 (inosine monophosphate dehydrogenase 2)
- EXOSC4 (exosome component 4)
- SERPINE2 (serpin family E member 2)
- CYTL1 (cytokine like 1)
- CDCA4 (cell division cycle associated 4)
- B3GNT1
- RPA3 (replication protein A3)
- HMG20B (high mobility group 20B)
- NMB (neuromedin B)
- MT2A (metallothionein 2A)
- ADAMTS1 (ADAM metallopeptidase with thrombospondin type 1 motif 1)
- TM4SF1 (transmembrane 4 L six family member 1)
- PBX3 (PBX homeobox 3)
- IL1RN (interleukin 1 receptor antagonist)
- SPARC (secreted protein acidic and cysteine rich)
- ADO (2-aminoethanethiol dioxygenase)
- PRSS23 (serine protease 23)
- TGFBR3 (transforming growth factor beta receptor 3)
- MT1X (metallothionein 1X)
- GRWD1 (glutamate rich WD repeat containing 1)
- APOD (apolipoprotein D)
- PRAME (PRAME nuclear receptor transcriptional regulator)
- TGFBR2 (transforming growth factor beta receptor 2)
- IFI6 (interferon alpha inducible protein 6)
- COG2 (component of oligomeric golgi complex 2)
- CD47 (CD47 molecule)
- RPL39L (ribosomal protein L39 like)
- ALCAM (activated leukocyte cell adhesion molecule)
- NRN1 (neuritin 1)
- HOXC6 (homeobox C6)
- SFRP1 (secreted frizzled related protein 1)
- CCNA2 (cyclin A2)
- AP2B1 (adaptor related protein complex 2 subunit beta 1)
- NR2F2 (nuclear receptor subfamily 2 group F member 2)
- IL1B (interleukin 1 beta)
- POLG2 (DNA polymerase gamma 2, accessory subunit)
- TNC (tenascin C)
- AP1S1 (adaptor related protein complex 1 subunit sigma 1)
- LSM7 (LSM7 homolog, U6 small nuclear RNA and mRNA degradation associated)
- JPT1 (Jupiter microtubule associated homolog 1)
- NPY1R (neuropeptide Y receptor Y1)
- PDGFC (platelet derived growth factor C)
- ZMAT3 (zinc finger matrin-type 3)
- CCDC85B (coiled-coil domain containing 85B)
- TCIM (transcriptional and immune response regulator)
- HMGA2 (high mobility group AT-hook 2)
- F2R (coagulation factor II thrombin receptor)
- CCNF (cyclin F)
- SOX4 (SRY-box transcription factor 4)
- LSM6 (LSM6 homolog, U6 small nuclear RNA and mRNA degradation associated)
- PHLDA1 (pleckstrin homology like domain family A member 1)
- NOTCH2 (notch receptor 2)
- MT1HL1 (metallothionein 1H like 1)
- ERBB2 (erb-b2 receptor tyrosine kinase 2)
- CXCL1 (C-X-C motif chemokine ligand 1)
- LTBP3 (latent transforming growth factor beta binding protein 3)
- ELK3 (ETS transcription factor ELK3)
- ARL6IP5 (ARF like GTPase 6 interacting protein 5)
- CDCA3 (cell division cycle associated 3)
- EMP3 (epithelial membrane protein 3 (MAM blood group))
- EIF5B (eukaryotic translation initiation factor 5B)
- CEACAM5 (CEA cell adhesion molecule 5)
- FHL1 (four and a half LIM domains 1)
- CAV1 (caveolin 1)
- TCN1 (transcobalamin 1)
- BAX (BCL2 associated X, apoptosis regulator)
- PLAT (plasminogen activator, tissue type)
- DCBLD2 (discoidin, CUB and LCCL domain containing 2)
- DUSP4 (dual specificity phosphatase 4)
- SUV39H1 (SUV39H1 histone lysine methyltransferase)
- PLK1 (polo like kinase 1)
- TMEM45A (transmembrane protein 45A)
